Addiction Highly Selective Cdk9 GSE123287 1
Homo sapiens, Enrichr library RNAseq Automatic GEO Signatures Human

Study: GSE123287
Set type: genes differentially expressed between conditions of a GEO RNA-seq study

Up-regulated or higher (250):
ABCC2, ABHD8, AC004980.7, ADAM11, ADAT3, ADPRM, ADRA2A, AJM1, AKAP17A, AKAP8L, ALDH8A1, ALKAL2, AMY2B, ANKRD11, ANKRD30BL, AOC2, AOC3, AP3S2, APOE, APOLD1, ARID1A, ARID3B, ARK2N, ARRDC2, ATAD5,
AVIL, B3GNT4, BAHD1, BRD1, BUB1B-PAK6, C1QTNF4, C1R, CA14, CAPN13, CAPS, CASS4, CBX5, CCNL1, CCNL2, CCNP, CDK11A, CDKL2, CFAP70, CHST7, CKB, CLASP1, CLCN4, CLEC2D, COLEC11, CPO,
CRABP2, CRY2, CSNK1G1, CTDP1, CTNND1, CTSK, CYP27A1, DCAF4L1, DDN, DNAJC9, DNHD1, DRC1, DRP2, DYRK4, EFCAB8, ERP27, EXOC3, FAM229A, FBXW7, FEM1B, FEN1, FGFR4, FLNC, FNDC7, FOXD3,
FOXE3, GAK, GARIN1A, GCC1, GCM1, GCNA, GDPD3, GIGYF1, GUCA1B, H2AB3, HASPIN, HCN4, HEPH, HGS, HMGCL, HOXA4, HSD17B3, IFI27, IKBKGP1, IL12RB2, IL3RA, IRGC, ISYNA1, KCND1, KIF28P,
KLRA1P, KRT8P11, KTI12, LAIR1, LCT, LEFTY1, LGR4, LIG4, LRIT3, LRRC37A3, LRRN4, LSMEM1, MAEA, MAFG, MAP6D1, MAP7D2, MAPK13, MAPK8IP2, MBP, MCOLN1, MED15, MEF2B, MEIS2, MIA, MICA,
MN1, MORC2, MSH4, MT-ND1, MT-ND6, MTRNR2L12, MVP, MYH15, MYRFL, NEB, NFKBIL1, NME1-NME2, NPIPB11, NPIPB6, NPR3, NPW, NUDT17, NXF1, OGA, OGFOD2, OGFR, OSBPL7, OVGP1, P2RY11, PAK6,
PANK2, PHLDA1, PHRF1, PIDD1, PIP5KL1, PIWIL2, PLA2G15, PLEKHA6, PLVAP, PPAN-P2RY11, PPP1R37, PPP1R3F, PRKRIP1, PRR18, PSPN, PYGM, PYY2, RAB4B-EGLN2, RAP2C, RAPSN, RASA4, RASA4B, RASL11B, RBM14, RBM15,
RBM33, RBM39, RBM4, RP11-159D12.5, RP11-216L13.17, RP11-680G24.4, RP3-336K20__B.2, RP4-583P15.15, RP4-635E18.9, RPS6KC1, RWDD2B, SAXO4, SBSN, SCG5, SDCBP2, SDCCAG8, SDR42E2, SERPINC1, SGK2, SH2B1, SIN3B, SLC22A1, SLC25A1P5, SLC38A9, SLC6A13,
SLFNL1, SLX9, SMG1P7, SMO, SNORC, SPACDR, SPATC1L, SPG7, SRD5A2, ST8SIA5, SUGP1, TACSTD2, TBC1D3L, TBX19, TF, TG, THBD, TICAM2, TMEM115, TMEM25, TMEM74, TMUB1, TNXB, TRAPPC6A, TRPS1,
TTC36, TXNIP, UAP1L1, UCN, VAMP5, VCPIP1, VWCE, WDR37, XPO1, YTHDF2, ZBTB34, ZFP36L1, ZNF251, ZNF367, ZNF516, ZNF524, ZNF530, ZNF547, ZNF574, ZNF580, ZNF638, ZNF707, ZNF768, ZNF800, ZSCAN12P1

Down-regulated or lower (250):
PHTF1, REXO2, DCAF16, PPFIA4, CSPG4, NECTIN1, NBN, CEP152, TSPAN33, ITGA6, FOXRED2, THOC6, RP11-62J1.3, CCNB2, PPP1R11, DHRSX, GABBR1, SERPINB2, EMB, PMVK, ADGRL1, ADGRE2, SLC45A3, FUT4, CRTC1,
C11orf21, PLXNA1, MEPCE, SRI, HNRNPH3, MEMO1, SQOR, TRMT11, PKN3, EML6, CLEC5A, OBSCN, EME2, NOS3, IPO8, ITGA7, HENMT1, EMILIN2, NLRC5, USP32P1, NCDN, KCNH2, PPP1R10, VPS36, BUB3,
RAD51AP1, ABTB2, FABP5, ZNF589, VENTX, SCART1, PGM2, HEXIM1, MYO18A, AARS2, SCCPDH, GALNT14, SLC29A1, CHML, CLSTN3, GPR183, FAM3C, CCDC136, TPM1, GRAMD1B, SSH3, ETV4, OLFML2A, SLC50A1, TFRC,
PBDC1, ADCY7, CEP78, ADSS2, MARCKSL1, CDR2L, DENND11, HNRNPD, SLTM, LIMD2, FADS2, RRM2, CABLES1, HACE1, AGPAT1, EAF2, SLC22A15, CMSS1, PSCA, NFAM1, SMARCB1, DELE1, GLYCTK, ATXN7L2, UTP18,
PPP2R1B, SMAD6, TAF4B, KCTD11, NSMCE4A, GOLGA2P7, TSPAN5, TAP2, INTS3, LAT, USP31, VPS13A, WDR77, TTLL4, DENND2D, RALB, PUS7, INTS6, CCDC88A, ARHGEF40, STAT6, PAGR1, PARP12, BTAF1, LAT2,
UBE2J1, PSTPIP2, CELSR3, MMP15, HELZ2, CXCR3, CELSR2, NBPF8, IGFBP4, RSKR, ZC3H4, LMO7, NREP, SERPINB8, ARRB1, MAP3K6, PMF1, IGSF10, HAUS1, ZNF655, PLXNB1, FCAR, NFIX, PPP1CC, FAM131B,
NFATC2IP, TGM5, NDRG1, GAPT, SLC12A7, PODXL, IKBKE, ELP6, SMYD2, MEGF6, DBF4B, STEAP3, MMP17, ODC1, HACL1, HSPA8, MS4A6A, FADS1, FXN, GNPNAT1, GBGT1, STAG3L2, AMZ2, TSPAN32, TYSND1,
CENPK, SLC2A1, CNTNAP4, METTL8, PON2, ST7L, DNAJA1, SLC2A5, BAHCC1, PTGS1, ANKLE1, RFX8, FLNB, HNRNPDL, FGR, ELOVL5, ZEB2, ADAM22, VASH1, TFDP2, PPIL2, TOP2A, CUTC, KAZALD1, PSMG1,
CCPG1, ZEB1, DYNC1I2, SPC25, ITPR2, RBMX, CTPS1, HAL, PDK1, SIPA1L2, GNPTAB, NXF3, SLA, FKBP4, MYO7A, GDPD5, MDGA1, SSBP1, USP13, TBC1D10C, NFE2, TP53I11, TTC3, FAM157A, COL4A2,
LDHA, CEACAM4, ANKRD36, PVRIG2P, ABCC4, SEMA6B, GNB1L, ABHD16B, SRPK3, LIG3, APOBEC3B, F12, RAB7B, DIPK1B, ANKS6, RDH10, PITPNM2, RPUSD3, INTS6L, ZDHHC16, RGL4, SRSF3, DGLUCY, CCT2, KCNAB3
